Gene set: CPC019 VCAP 6H-BRD-K76042595-10.0
Species: Homo sapiens
Database: Enrichr library LINCS L1000 Chem Pert
Set type: genes differentially expressed after treatment with a drug or compound
Resource: https://clue.io/

Up-regulated or higher (19):
- DSP (desmoplakin)
- C5 (complement C5)
- CASP10 (caspase 10)
- NAXD (NAD(P)HX dehydratase)
- ADSL (adenylosuccinate lyase)
- GRM1 (glutamate metabotropic receptor 1)
- DSG2 (desmoglein 2)
- ASRGL1 (asparaginase and isoaspartyl peptidase 1)
- C14orf93 (chromosome 14 open reading frame 93)
- ASCL1 (achaete-scute family bHLH transcription factor 1)
- CLEC4A (C-type lectin domain family 4 member A)
- ELK4 (ETS transcription factor ELK4)
- NMT1 (N-myristoyltransferase 1)
- NOTCH1 (notch receptor 1)
- CDHR1 (cadherin related family member 1)
- BABAM2 (BRISC and BRCA1 A complex member 2)
- AMZ2 (archaelysin family metallopeptidase 2)
- ERLIN1 (ER lipid raft associated 1)
- CHD3 (chromodomain helicase DNA binding protein 3)

Down-regulated or lower (39):
- CBR1 (carbonyl reductase 1)
- ZZEF1 (zinc finger ZZ-type and EF-hand domain containing 1)
- COL4A3 (collagen type IV alpha 3 chain)
- GPR65 (G protein-coupled receptor 65)
- KCNA2 (potassium voltage-gated channel subfamily A member 2)
- CDC42EP4 (CDC42 effector protein 4)
- YRDC (yrdC N6-threonylcarbamoyltransferase domain containing)
- ZNHIT1 (zinc finger HIT-type containing 1)
- STK38 (serine/threonine kinase 38)
- ITGB4 (integrin subunit beta 4)
- OXA1L (OXA1L mitochondrial inner membrane insertase)
- ZNF862 (zinc finger protein 862)
- ZNF839 (zinc finger protein 839)
- KERA (keratocan)
- COMMD8 (COMM domain containing 8)
- ZSCAN16 (zinc finger and SCAN domain containing 16)
- ALDH3A1 (aldehyde dehydrogenase 3 family member A1)
- IL12A (interleukin 12A)
- CCHCR1 (coiled-coil alpha-helical rod protein 1)
- ZP2 (zona pellucida glycoprotein 2)
- P2RY2 (purinergic receptor P2Y2)
- AFF3 (ALF transcription elongation factor 3)
- PRAMEF11 (PRAME family member 11)
- HSPG2 (heparan sulfate proteoglycan 2)
- OR10J1 (olfactory receptor family 10 subfamily J member 1)
- ZSCAN12 (zinc finger and SCAN domain containing 12)
- ITPR1 (inositol 1,4,5-trisphosphate receptor type 1)
- ZNRF4 (zinc and ring finger 4)
- ZRSR2 (zinc finger CCCH-type, RNA binding motif and serine/arginine rich 2)
- ABCC5 (ATP binding cassette subfamily C member 5)
- ZNF93 (zinc finger protein 93)
- ZNF84 (zinc finger protein 84)
- JPT2 (Jupiter microtubule associated homolog 2)
- IPO7 (importin 7)
- TAF6 (TATA-box binding protein associated factor 6)
- INPP5B (inositol polyphosphate-5-phosphatase B)
- ZNF821 (zinc finger protein 821)
- GJB3 (gap junction protein beta 3)
- NPAS2 (neuronal PAS domain protein 2)
